Gene set: LJP006 MCF10A 24H-dasatinib-1.11
Species: Homo sapiens
Database: Enrichr library LINCS L1000 Chem Pert
Set type: genes differentially expressed after treatment with a drug or compound
Resource: https://clue.io/

Up-regulated or higher (119):
APOD, CLDN7, GATA3, S100A8, CTSK, PDZK1IP1, HACL2, ANXA4, TPD52L1, IFI6, S100A4, CXCL12, TRDV3, LTA4H, KYNU, TNFSF10, CYP4B1, SYNE2, CCNA1, VCAN, ADD3, NMU, TRIM29, IFITM1, FAM13A,
POLD4, CD36, TST, SLPI, LGALS3BP, CRYAB, HSPB8, BTG1, AKR1C1, LXN, RARRES1, MX2, TM7SF2, BST2, PNRC1, FABP4, IFI27, PFKM, MAL, S100A14, COL3A1, SERPINB3, CLCA4, GAS1, SLC1A1,
PPL, PRUNE2, GDF15, TXNIP, IGKC, SLC16A7, CHI3L1, PRR15L, CFD, CHRDL1, CAPN1, HOXA5, LCN2, NFIL3, ABCA8, MUC1, PCCB, TUBA1A, SPOCK2, MVP, S100A9, CD55, ASS1, RGS2, TSC22D3,
DEFB1, MEIS1, OAS1, LDOC1, AKR1C2, TMT1A, CCNG2, ENPP4, PGD, SELENBP1, TRD, KRT6A, DCN, IGL, SGK1, ADH1B, H2AC25, ID2, PPIC, ICAM3, ANK3, CRIP1, YPEL5, SPINT1, HSD17B4,
CDH3, ALDH2, AHNAK2, CTSD, KRT7, PLAAT4, IFIT1, C3, TNFAIP2, CFB, PI3, GLRX, ADIRF, SCPEP1, GPX3, RFX5, CILP, TRIM22, S100A7

Down-regulated or lower (49):
ACTN1, ADM, ADRB2, ARL4C, ATP1B1, CAV1, CCDC86, CCN1, CDC25A, CDC42EP3, CDC6, CEP55, COL4A1, COL4A2, CTNNAL1, CTSV, DDAH1, DKK3, DTL, EPB41L2, FOSL1, FST, GINS2, GLIPR1, HMGA2,
HSPA1A, IGF2BP3, IGFBP3, JMJD6, LAMA3, MARCKS, MCM10, MXRA7, MYBL2, MYL9, MYLK, NIBAN1, PFKFB3, PLAU, PODXL, PSPH, RFC2, SERPINE1, SLC39A14, SPP1, TGFB1I1, TGFBI, THBS1, TMEM158
